Set: Domains Gastrointestinal Kit Targetable GSE113215 1
Species: Homo sapiens
Database: Enrichr library RNAseq Automatic GEO Signatures Human
Study: GSE113215
Set type: genes differentially expressed between conditions of a GEO RNA-seq study

Up-regulated or higher (250):
AMOT, AMPH, ANKRA2, ANKRD33B, ARHGAP28, ARRB1, ATF2, ATF7IP, ATG13, ATOSA, ATXN1, ATXN3, AUH, AUTS2, AXIN2, BBC3, BCL11A, BCORL1, BET1, BICD1, BLCAP, BMP4, BNC2, BNIP3L, BORCS6,
BTBD3, BTN3A1, BTN3A3, C11orf68, C2orf68, CAB39L, CBFA2T2, CCDC28A, CCNG2, CDC42EP4, CDON, CEP162, CEP57, CHD6, CHMP1B, CLDN12, CMTM4, CNNM2, CNOT8, COQ8A, CRBN, CRIPT, CTDSP2, CYLD, CYTH3,
DDAH2, DDR2, DNAJC12, DTX4, DYRK1B, ELF2, EPB41, ERBB3, ERCC5, ERLEC1, EZH1, F11R, FAM107B, FAM181B, FBXL20, FBXO33, FHIP2A, FLRT3, FOXF2, FOXO3, FOXP2, FRAT1, FST, GABARAPL2, GATAD2B,
GCLC, GET1, GID4, GIGYF1, GPBP1L1, GPR146, GTF2IRD1, GUCY1A1, HBP1, HDAC5, HECA, HERPUD2, HOXC4, HS6ST1, ID2, IFIT1, IFT20, ING4, INPP5K, IRF2BPL, JMY, JUND, KCTD2, KDM3A, KIAA0513,
KIF3C, KLF9, KLHDC2, KLHDC3, KLHL24, KLHL38, LINC02693, LMO4, LPIN1, LRIG1, LZTFL1, MAB21L1, MAF1, MAML1, MAP2K6, MAP3K3, MARF1, MBNL2, MBTD1, MEIS1, MIEF2, MIPEP, MKRN1, MMP24OS, MOXD1,
MRGPRF, MTA3, MXD1, MXD4, NAP1L2, NATD1, NBR1, NEDD4L, NHSL3, NIPAL3, NKD1, NR2F1, NR2F2, NUMBL, OARD1, OSBPL2, OSBPL9, OXR1, PAPOLG, PCDH18, PCIF1, PCMTD1, PDCD4, PDZRN3, PEX2,
PIAS1, PIP5K1C, PLEKHM3, PLK2, PLPP1, PLXNA2, PMP22, PNPLA8, PNRC1, PPM1A, PPP1R3C, PRUNE1, PUM1, RAB30, RAB5B, RBPMS, RCAN3, RDH10, RGS10, RMND5A, RNF38, RNF5, RPRD2, RPS6KA5, RRAD,
RTN3, S1PR3, SAMTOR, SASH1, SESN3, SETDB2, SH3BP4, SH3BP5L, SH3PXD2A, SHROOM2, SIN3A, SIX5, SLC38A2, SLU7, SNX1, SNX4, SOS2, SOX12, SOX2, SPOP, SPTSSA, ST6GAL1, ST8SIA1, STAG2, STX5,
SYF2, TBX15, TBX3, TCF12, TFDP2, TGFBR2, TIPARP, TMEM50A, TMEM86A, TNIP1, TNKS, TNRC6B, TOX2, TP53INP1, TRERF1, TRIM23, TRIQK, TSC22D1, TSC22D3, TSHZ3, TSPAN12, TSPYL1, TUFT1, UBAC2, UBE2H,
USP49, UVRAG, VAMP2, VEZF1, VIM, WDR48, WIPI1, WIPI2, WNT9A, YIPF4, YPEL1, YPEL2, YPEL5, ZBTB18, ZBTB3, ZBTB38, ZBTB44, ZBTB7C, ZFYVE26, ZNF181, ZNF212, ZNF282, ZNF516, ZNF688, ZRANB1

Down-regulated or lower (250):
ACSL4, ADAM12, ADAM19, AEN, AFAP1L2, AFF1, AGAP3, AGFG2, AKAP13, AKAP17A, ALDH1B1, ALKBH8, AMIGO2, ARSJ, ATG16L1, ATP2B1, ATP6V0A2, ATR, B3GNT5, B4GALT6, BAG5, BAZ1A, BMP2K, BMPR1A, BYSL,
C11orf96, C3orf80, CASP7, CCDC86, CCL2, CCN4, CCNJL, CDC42SE1, CDH11, CH507-9B2.5, CHCHD4, CHD7, CHST1, CHSY1, CLDN1, CMPK2, COA7, CPEB1, CPNE8, CT476828.11, CT476828.22, CTSLP2, CYP4V2, DDX21, DHRS3,
DHX33, DHX34, DISP1, DKK4, DLX1, DLX5, DOCK5, DOK4, DUSP4, DUSP5, DUSP6, E2F5, EDEM1, EDNRA, EFHD2, EGR1, EHBP1L1, EML6, EOMES, EPHA1, ETS1, EXOSC4, FAM163A, FERRY3, FGF2,
FOSL1, FRG2, GBP4, GDF10, GEMIN4, GEMIN5, GK5, GPCPD1, GPR3, HBEGF, HIC1, HOXD13, HPCAL1, HRH1, HSPA6, HTR2B, IBA57, ID1, IER2, IL12A, IRAG1, IRS1, ISG20L2, JMJD6, KANK2,
KAT2B, KCNJ15, KCNJ6, KCTD15, KIFC3, KITLG, KLHL29, LDLR, LIF, LRFN4, LRRC37A11P, LRRC8B, LRRK1, LZTS1, MAFF, MAK16, MARS2, MAT2A, MCM3AP, MDN1, MEX3A, MGLL, MTAP, MYCN, NABP1,
NAPB, NIFK, NIP7, NKRF, NLE1, NOP16, NSUN2, NT5DC3, NUAK1, NUFIP1, NUFIP2, PAQR9, PCDH1, PCDH11X, PDZRN4, PER2, PHLPP1, PIK3AP1, PIP4K2A, PKDCC, PLEKHG2, PLEKHH2, PLK3, PMAIP1, POLB,
POLR1B, POLR1C, POLR1E, POLR1F, POLR1G, PPAN, PPAT, PPM1F, PPP1R13B, PPP2R5A, PPRC1, PTGS2, PTRH2, PUS1, PVR, RAPGEF5, RASL11A, REPIN1, RERE, RGS4, RGS7BP, RHOB, RHOBTB2, RNF152, RNF24,
RPF2, RRP15, RRP1B, RRP9, RRS1, RSL1D1, RUNX1, RUNX2, S1PR1, SAMD5, SERGEF, SFMBT2, SH3RF3, SHROOM3, SLC15A4, SLC16A1, SLC16A6, SLC19A2, SLC25A32, SLC45A3, SORBS1, SOX6, SPRED2, SPRY2, SPRY4,
SPTBN1, STC1, STC2, STK17A, SVIL, SYTL2, TAP1, TASOR2, TBC1D9, TBX2, TBXA2R, THBS1, THSD1, TIAM1, TIMP3, TLCD3A, TMEM100, TMEM178B, TP53RK, TRAF4, TRIB1, TRIB2, TRIB3, TRIM14, TRIM24,
TSKU, TTC9, TTLL12, UAP1, URB2, UTP14A, UTP18, UTP20, UTP4, VCL, VKORC1L1, WDR3, WDR43, WDR75, WNT5A, WWC1, XAF1, XBP1, YRDC, ZDHHC5, ZNF114, ZNF124, ZNF488, ZNF518A, ZNF775
